Gene list: Trib1 KO mouse GSE8788 sample 582
Species: Mus musculus
Database: Enrichr library Gene Perturbations from GEO
Study: GSE8788
Set type: genes differentially expressed after knockdown, knockout, mutation or overexpression of the named gene
Resource: http://www.ncbi.nlm.nih.gov/geo/

Up-regulated or higher (292):
1200016E24RIK, 3930401B19Rik, Abcc1, Actn4, Adam8, Adgre1, AF251705, Agpat4, Alas1, Alox5ap, Ampd3, Anxa5, Apoc2, Por, Arg1, Arg2, Arhgdib, Atox1, Atp5pf, Atp6ap2, Atp6v1e1, Batf2, Blvrb, Bnip3, Bst1,
C5ar1, Calr, Capn2, Cav1, Ccl2, Ccl3, Ccl4, Ccl6, Ccl7, Ccl8, Ccl9, Ccr1, Cct2, Cct6a, Cd14, Cd200, Cd302, Cd44, Cd5l, Cd68, Cd84, Cdc42ep2, Cebpb, Chi3l1, Chil3,
Chmp2a, Clec4d, Clec4e, Clec4n, Clic1, Cndp2, Cnn2, Coro1a, Coxfa4l3, Cpeb4, Csf3, Cst3, Ctse, Ctsh, Ctsl, Cxcl1, Cxcl16, Cxcl2, Cxcl3, Cybb, Dbi, Degs1, Dstn, Dusp1, Ecm1,
Eif1, Eif4a1, Eif4e3, Emb, Emc2, Emp3, Eno1b, Esd, Fam20c, Fbxl5, Fcgr1, Fcgr2b, Fcgr3, Filip1l, Fpr1, Fpr2, Fxyd5, Fzd1, Gapdh, Gbp2b, Gde1, Ggh, Ggta1, Ghitm, Glipr1,
Glrx, Gm12508, Gm16374, Gm6402, Gm6788, Gmfg, Gng10, Gngt2, Gpr137b, Gpr18, Gpr35, Gpr84, Gpx1, Grina, Gstp1, H3f3a, H3f5, Hcar2, Hck, Hcls1, Hilpda, Hmgn2-ps1, Hmox1, Hp, Hspa5,
Id2, Ier3, Ifrd1, Il17ra, Il1a, Il1b, IL1F9, Il1rn, Il36a, Il6, Il7r, Irak3, Itgam, Itgb7, Kctd12, Lcn2, Lcp2, Ldha, Lgmn, LOC100038947, LOC100048552, LOC100503055, Lrrc59, Lrrc8c, Lrrc8d,
Ltb4r1, Ly6a, Ly6c1, Ly6i, M6pr, Magohb, Marco, Mdh2, Mefv, Met, Mgst1, Mmp13, Mmp8, Mrpl39, Ms4a6d, Ms4a8a, Msr1, Myadm, Nadk, Nfkb1, Nfkbia, Nherf1, Niban2, Nos2, Npy,
Oaz1, P4hb, Pdpn, Pfn1, Pgam1, Pgk1, Phlda1, Pid1, Pilra, Pilrb1, Pira1, Pirb, Pkm, Pla2g7, Plaur, Plek, Plin2, Plp2, Plpp3, Ppib, Ppp1ca, Prdx5, Psma2, Psma6, Psmb10,
Psmb5, Ptges, Ptgs2, Ptpn12, Ptpre, Pttg1, Rab11a, Rab5if, Ran, Rdh11, Rhob, Rhoq, Rnaset2b, Zfp36, Rnf149, Rpl10a, Rpl11, Rpl17-ps9, Rpl18, Rpl22l1, Rpl23a, Rpl24, Rpl3, Rpl35a, Rpl4,
Rpl6, Rpl8, Rplp0, Rplp1, Rpn1, Rps14, Rps17, Rps2, Rps23, Rps3a1, Rps5, Rps6-ps4, Rps6ka4, Rps8, Rpsa, S100a10, S100a4, S100a6, S100a8, S100a9, Saa3, Sdc4, Selenow, Sem1, Serpinb2,
Sgk1, Sh3bgrl3, Slc11a1, Slc15a3, Slc16a3, Slc28a2, Slc2a1, Slc31a1, Slc3a2, Slc7a11, Slc7a8, Slpi, Smpdl3b, Snrnp27, Snrpe, Snx18, Socs3, Spryd7, Sqstm1, Sra1, Stfa3, Surf4, Taldo1, Tgif1, Tgm2,
Thbs1, Tlr2, Tnfrsf1b, Tnfsf13, Tnfsf9, Tnip1, Lcp1, Tpi1, Tspan3, Tuba4a, Txnrd1, Ubd, Ugt1a10, Upp1, Vti1b, Wfdc17, Wfdc21

Down-regulated or lower (308):
Actg1, Selenop, Laptm5, Sdc3, Brd2, Psat1, Ctss, Rapgef2, Hpse, Arid5a, Cdkn1a, Pnp, Marcksl1, Arl5a, Il12b, Cd40, Dram1, Slfn8, Plaat3, Tbxas1, Isg15, Cmtm3, Themis2, Itgal, Stat2,
Tank, Tor1aip1, Phf11d, Man2b1, Crlf3, Kxd1, Nme2, Ifit1, Fth1, Clic4, Gm4076, Gbp6, Pik3ap1, Gm11847, Naa20, BC023105, Psmb7, BC005537, Rps11, Ifih1, Samhd1, Prdx1, Serpina3g, Ifi211, Lgals3bp,
Tgtp1, C3, Txndc17, Rpl13a, Asah1, Ccl5, Mpp1, Btg1, Tspo, Ly86, Creg1, Fam241a, Icam1, Ifi203, Snx2, Cox5a, Trim30a, GM2397, Ftl1, Trim35, Cnn3, Hk3, H2-T11-ps, Vat1, Rgcc,
Slc25a5, Tmsb4x, Dck, Gm7592, Irf1, Actr2, Ifi30, Pld3, Rnf213, Chmp1b, H2-DMb1, Ctsd, AB124611, Lacc1, Ifi47, Procr, Mertk, C4b, Dennd5a, H2-T24, Tmem123, Tbc1d13, P2rx4, Kcnn4, Neat1,
Dnaja2, Trf, Rnf19b, Ccdc71l, Max, Psmb9, Ehd4, Tnf, Ifi204, Ifi202b, Itga4, Cap1, C1qb, Bckdhb, Usp18, Actb, Basp1, Hmga1b, Lap3, Cd48, Slc2a6, Ikzf1, Mylip, Trim30d, Bst2,
Cmpk2, E430024C06RIK, Tlr1, Arl6ip5, Kpna3, Psme1, Rsad2, Macroh2a1, Ifit2, Rtraf, Lamp1, Rgs1, Capg, Cxcl10, Cd74, Parp12, Arf4, Clcn7, Vim, Grn, Hpcal1, Sting1, Cxcl9, Gvin1, Tuba1b,
Irf7, Eeig2, Irf8, Vcam1, Tapbp, Plac8, Gng12, Ch25h, H2-Ab1, Sbds, F7, Hexa, Dtx3l, Anxa1, Gbp2, Cst7, GM19558, Ifi209, Lipa, H2-Q7, Slfn2, Ube2e1, Parp14, Gusb, Mx1,
H2-Q6, Cd83, Rab8b, Timp1, Cox17, Samd9l, Mndal, Atf3, Nampt, Ms4a4c, Anpep, Slc6a6, Atp1b3, Vamp8, H2-Eb1, Lyz2, Ccl22, Tor1aip2, Marchf5, Mfsd12, H2-DMa, Slamf7, Irgm1, Itgax, H3f3b,
Rps24, Slfn4, Plekho2, Prex1, Sap30, Dbnl, Tmem50a, H2-Q8, Cop1, Ptpn6, Gbp10, Cd52, H2-K1, Lgals1, Cdc42se1, Cd69, Helz2, Fam111a, Vdac2, Plbd1, Myd88, Ubl3, C1qa, Atp6v0c, Jund,
Itpripl2, Tagap1, Zbp1, Acod1, Gna13, Bcap31, Tmem131, Wfs1, Ifit3, Timd4, Il15, Eif5a, B2m, Casp8, Plod3, Atp6v1d, Spp1, Lpl, LOC100503923, Commd1, Il12a, Lgals9, Eef1a1, Klrk1, Atp6v0d2,
Akr1a1, Klf6, Rragc, Gm2a, Htra4, Oasl1, Timp2, Tor3a, Mpeg1, Atp5mc3, Nptn, Gpnmb, Rbm7, Ppp1r15a, Itm2c, Serpine1, Txn1, Cited2, LOC664787, Rasgef1b, C1qc, Chmp4b, Gbp3, Calhm6, Oas3,
Ifi27l2a, C2, Lyz1, St3gal5, F10, Psap, Tubb5, Oasl2, Ctsa, H2-L, Csf2ra, Anxa4, Igkv6-23, Anxa3, Card19, Cyba, Atp5f1b, Arhgdia, Ptma, Tmsb10, Il2rg, Cd274, Ifitm3, Ubc, H2-Aa,
Mtpn, Nupr1, Axl, Crip1, P2ry14, Nkiras2, Oas1a, Rnase6
